Organism: Homo sapiens
Source: Enrichr library LINCS L1000 Chem Pert
Set type: genes differentially expressed after treatment with a drug or compound
Resource: https://clue.io/

Up-regulated or higher (17):
APOBEC3B, CHI3L1, CITED2, CRABP1, CXCL9, FCGBP, GOLT1B, HACD2, ITGA6, KRT19, KRT6B, LAPTM4B, PCP4, PLAC8, RGS1, SEL1L3, TIMM22

Down-regulated or lower (34):
ACSL1, ADIRF, ALDOB, AQP9, ARHGAP29, AZGP1, BCL6, C14orf132, CD24, CD36, DHRS2, EIF4G1, ENPP2, FASN, FOLR1, GAB2, GRIA2, IFI44, IGHM, IQGAP1, KCTD12, LAMP1, LRIG1, MAPT, MBOAT7,
MME, NCK1, NEFH, PLK1, RCBTB2, SNAP25, SPEN, SPON1, SYT1

Gene set: LJP006 LNCAP 3H-selumetinib-0.12
